# LJP005 MCF7 3H-dasatinib-10

Organism: Homo sapiens
Source: Enrichr library LINCS L1000 Chem Pert
Set type: genes differentially expressed after treatment with a drug or compound
Resource: https://clue.io/

Up-regulated or higher (71):
- A2M (alpha-2-macroglobulin)
- ABCC4 (ATP binding cassette subfamily C member 4 (PEL blood group))
- ABCG2 (ATP binding cassette subfamily G member 2 (JR blood group))
- AK5 (adenylate kinase 5)
- AKAP12 (A-kinase anchoring protein 12)
- ALDH3A2 (aldehyde dehydrogenase 3 family member A2)
- APOBEC3B (apolipoprotein B mRNA editing enzyme catalytic subunit 3B)
- AQP3 (aquaporin 3 (Gill blood group))
- CA12 (carbonic anhydrase 12)
- CADM1 (cell adhesion molecule 1)
- CCR7 (C-C motif chemokine receptor 7)
- CHST2 (carbohydrate sulfotransferase 2)
- CLNS1A (chloride nucleotide-sensitive channel 1A)
- COLEC12 (collectin subfamily member 12)
- CSRP2 (cysteine and glycine rich protein 2)
- CX3CR1 (C-X3-C motif chemokine receptor 1)
- DCN (decorin)
- DDAH1 (dimethylarginine dimethylaminohydrolase 1)
- EPAS1 (endothelial PAS domain protein 1)
- EPN2 (epsin 2)
- F13A1 (coagulation factor XIII A chain)
- FAM149A (family with sequence similarity 149 member A)
- FAS (Fas cell surface death receptor)
- FGFR3 (fibroblast growth factor receptor 3)
- FOS (Fos proto-oncogene, AP-1 transcription factor subunit)
- GABBR2 (gamma-aminobutyric acid type B receptor subunit 2)
- GAGE3
- GPATCH8 (G-patch domain containing 8)
- GYPC (glycophorin C (Gerbich blood group))
- HBE1 (hemoglobin subunit epsilon 1)
- HLA-DQA1 (major histocompatibility complex, class II, DQ alpha 1)
- IGFBP2 (insulin like growth factor binding protein 2)
- KAT2B (lysine acetyltransferase 2B)
- LEF1 (lymphoid enhancer binding factor 1)
- LRIG1 (leucine rich repeats and immunoglobulin like domains 1)
- LTF (lactotransferrin)
- MAGEA3 (MAGE family member A3)
- MAOA (monoamine oxidase A)
- MME (membrane metalloendopeptidase)
- MYH10 (myosin heavy chain 10)
- NPRL2 (NPR2 like, GATOR1 complex subunit)
- NQO1 (NAD(P)H quinone dehydrogenase 1)
- OLFML3 (olfactomedin like 3)
- PAK1 (p21 (RAC1) activated kinase 1)
- PAMR1 (peptidase domain containing associated with muscle regeneration 1)
- PLAT (plasminogen activator, tissue type)
- PRAME (PRAME nuclear receptor transcriptional regulator)
- PTGDS (prostaglandin D2 synthase)
- PTN (pleiotrophin)
- RAI14 (retinoic acid induced 14)
- RAP1GAP (RAP1 GTPase activating protein)
- RGCC (regulator of cell cycle)
- RHAG (Rh associated glycoprotein)
- RPS4Y1 (ribosomal protein S4 Y-linked 1)
- SERPINA1 (serpin family A member 1)
- SLC47A1 (solute carrier family 47 member 1)
- SLC4A4 (solute carrier family 4 member 4)
- SNAP25 (synaptosome associated protein 25)
- SORBS2 (sorbin and SH3 domain containing 2)
- SPAG4 (sperm associated antigen 4)
- SPP1 (secreted phosphoprotein 1)
- TBC1D4 (TBC1 domain family member 4)
- TFPI2 (tissue factor pathway inhibitor 2)
- TIPARP (TCDD inducible poly(ADP-ribose) polymerase)
- TKT (transketolase)
- TMOD1 (tropomodulin 1)
- TUBB2A (tubulin beta 2A class IIa)
- TXNL4B (thioredoxin like 4B)
- VCAN (versican)
- WNT5A (Wnt family member 5A)
- ZBTB18 (zinc finger and BTB domain containing 18)

Down-regulated or lower (40):
- ADRB2 (adrenoceptor beta 2)
- AMIGO2 (adhesion molecule with Ig like domain 2)
- CCND1 (cyclin D1)
- CD24 (CD24 molecule)
- CD36 (CD36 molecule (CD36 blood group))
- CDK4 (cyclin dependent kinase 4)
- COL4A2 (collagen type IV alpha 2 chain)
- CXCL1 (C-X-C motif chemokine ligand 1)
- DKK1 (dickkopf Wnt signaling pathway inhibitor 1)
- DNAJC12 (DnaJ heat shock protein family (Hsp40) member C12)
- EGR1 (early growth response 1)
- EGR2 (early growth response 2)
- FABP4 (fatty acid binding protein 4)
- FHL1 (four and a half LIM domains 1)
- GATA6 (GATA binding protein 6)
- HACD2 (3-hydroxyacyl-CoA dehydratase 2)
- HES1 (hes family bHLH transcription factor 1)
- ID2 (inhibitor of DNA binding 2)
- KDM3A (lysine demethylase 3A)
- KLK10 (kallikrein related peptidase 10)
- KLK6 (kallikrein related peptidase 6)
- KRT6B (keratin 6B)
- LCN2 (lipocalin 2)
- LGALS3BP (galectin 3 binding protein)
- LIPG (lipase G, endothelial type)
- MMP7 (matrix metallopeptidase 7)
- NRIP1 (nuclear receptor interacting protein 1)
- PAPSS2 (3'-phosphoadenosine 5'-phosphosulfate synthase 2)
- PROM1 (prominin 1)
- PXDN (peroxidasin)
- RBP4 (retinol binding protein 4)
- RHOBTB3 (Rho related BTB domain containing 3)
- SERPINE1 (serpin family E member 1)
- SOX9 (SRY-box transcription factor 9)
- TES (testin LIM domain protein)
- THBS1 (thrombospondin 1)
- TNFRSF12A (TNF receptor superfamily member 12A)
- TNFSF10 (TNF superfamily member 10)
- TSPAN13 (tetraspanin 13)
- ZNF544 (zinc finger protein 544)
